Silenced gene: NDUFA5
Species: Homo sapiens
Database: CM4AI KOLF21J CRISPRi Gene Perturbation Atlas, Harmonizome

Up-regulated genes (269):
ABCA9 ACTG1 ADAMTS2 ADRB3 AGR2 AHSG AKIRIN1 ALLC APOH ARFGAP2 ARHGDIB ARRB2 ASB15 ASCL5 ASDURF ATG5 ATOH1 ATP2B3 AWAT2 BCL2A1 BDKRB1 BDKRB2 BHLHA15 BIN2 BNIP5
BRD9 BRDT C14orf180 C1QTNF9B C7orf57 CAMP CATSPER4 CATSPERZ CBLN3 CCDC154 CCDC171 CCDC83 CCNI2 CD226 CDH5 CFAP97D2 CHD5 CHKA CHRNA1 CISH CLEC4D CLEC6A CLIC5 CMPK2 CPLX3
CPNE6 CRHBP CSTA CTR9 CTSS CYP27B1 DAW1 DCDC2 DCT DDX43 DHRS9 DLL4 DRC5 DSG1 DYSF EBI3 EGR3 EI24 EIF4A2 ELP1 EMX1 ERICH6 ETV2 EXTL1 FAM81B
FBXL8 FOXR1 FRMPD1 FYB1 GALNTL5 GALR2 GARS1 GAS2L2 GATA4 GDF7 GDNF GGACT GGT5 GIMAP4 GJA4 GJC2 GNA15 GPR151 GRB10 GTF2H3 H2BC3 H2BW2 HAPLN1 HMGCLL1 HMX1
HSDL2 HSF4 HSPA1L HSPB6 IL1A IL5RA ITGAX KCNE4 KCNJ9 KDM4B KLC3 KLHL41 KRTAP5-11 LAMP2 LCN2 LGALS2 LHX2 LILRA4 LMOD2 LOC114841035 LOC124903233 LOC730098 LPA LPAR5 LRG1
LRRC3 LRRC3C LTF LYSMD2 MAGEF1 MANSC4 MBLAC2 MEPCE MMP12 MRPL36 MUC5AC MYC MYL10 NKX6-2 NNAT NOTUM NPAP1 NR1I3 ODF2L OR1C1 OR6F1 OTOL1 OTUD6A P2RY13 PASD1
PCDHB4 PCDHGB1 PCDHGC5 PEX11B PKD2L1 PLA2G4D PLCG2 PLEKHG7 PLPP4 PNPLA2 POTED PPP3R2 PRSS57 PSMA8 PSORS1C1 PTGER1 PTGER2 PTGER4 PTPN4 QRFP RAB44 RAB7B RAET1E RBBP8 RBFOX1
REC114 REELD1 RGPD3 RGS11 RNF133 RP1 RPL10 RPL12 RPL13 RPL17 RPL18 RPL24 RPL30 RPL32 RPL9 RPLP2 RPS6KA6 RPS9 RRP9 RSAD2 RSPO3 RTN4RL1 S100B SACK1A SASH3
SCG2 SCNN1G SERPINE2 SFTA2 SFTPB SHLD2 SIGLEC16 SIX2 SKP1 SLC18A2 SLC22A24 SLC30A2 SLC45A2 SLC47A1 SLFN12L SMIM29 SNTB2 SOX30 SPMAP2L SRGAP2 STAU2 STYXL2 SUMF1 SYCP2 TACR2
TAF10 TAS1R1 TAT TBC1D3E TBX1 TENM1 TGIF1 TGM3 TLR7 TMEM147 TMEM235 TNR TOPAZ1 TOR1AIP1 TPSB2 TRAPPC2L TRAT1 TRIML1 TRIP6 TRPM4 TRPV3 TSPAN18 TUBA1B TUBB3 TXLNB
UBE2S UGP2 ULK3 UMOD UPB1 UPK3A UQCRH VARS2 VPS52 VWA7 WDR93 WFDC6 WWC2 XPNPEP2 ZFP2 ZFPL1 ZNF547 ZNF804A ZNRF1
